# LAMP2

Organism: Homo sapiens
Source: CM4AI KOLF21J CRISPRi Gene Perturbation Atlas, Harmonizome

Up-regulated genes (218):
RNASEL, NPIPA8, IFT140, ZNF560, RAP1A, CLDN16, CHAT, EDC4, ANXA13, PRSS2, CYP1A1, DCST1, FAM237A, NMT2, CEACAM8, CDK5R2, TNIP3, SLC5A1, AWAT2, BPIFC, RGS8, DHH, DNAAF6, TACC3, PAF1,
TMEM176A, GP1BB, VN1R2, CYP3A7, EFCAB3, HAO2, LTB4R2, CES4A, LRTM3, ETNPPL, SCN3A, TSKS, HSD17B10, REP15, RHCG, VDAC3, OR2A1, SLC6A3, GPR35, ZBTB6, KLHL6, ITGAD, IL22RA1, LCP2, CCR3,
DES, CDH15, PRSS22, PLEKHM2, GBP2, DBH, CD300LF, SLC4A1, CLEC4D, NAPSA, ISL2, COXFA4L3, SPINK7, GPR150, CLDN9, IL1B, CKM, LOC124905976, ERICH4, MYOZ2, MTMR12, TTC39A, ERVW-1, AMZ1, LY6S,
MTIF2, TPPP3, GAPDHS, EZHIP, GDF9, ERICH3, FKBP1C, SFXN1, ENTPD8, PRTN3, ZMYND10, TMPRSS7, IQCN, KCNT1, XKRX, ARHGAP25, ERMN, VHLL, PKDREJ, OSGIN1, HMGCS2, PCDHGB5, FAM149A, SPATA31A6, APOL6,
SEC14L3, ATP1A4, H1-6, SBSN, PAX8, MCM8, CPO, C3orf22, TMPRSS3, APOA5, EGR2, TCF7L1, ZCCHC12, SLC39A1, PPP1R3G, DYDC1, PSMB5, C1orf210, CATSPER3, JAKMIP3, LRRC10B, TCEA3, CA7, MTMR11, FILIP1,
ROBO4, CPA2, JPH2, PRMT5, ST18, LLGL2, HBA2, DLX4, CRYAA, HCRTR1, XRCC6, FABP6, LRRC15, MT2A, ZC3H12D, C4BPB, DZIP3, PCDHGB1, SCG2, GNGT2, GSTT4, GRIN3B, MUCL3, FOXC2, OR7D2,
AKR7A3, ASCL2, CYLC1, PIK3CB, SLC7A9, SLC5A7, TEX35, CBFB, CALHM3, RBP4, AGR3, LBHD1, BTN3A3, OIT3, PVRIG, ANKRD34A, SPMAP1, SLC39A4, IZUMO3, GCNT3, SP6, SPATS1, MYBPC3, NR2F2, LRCOL1,
SYS1, LDLRAD1, TAB2, SCGB1A1, TNFAIP6, SPRN, VWA8, PITX3, TMEM191B, MDFI, HTRA4, MS4A6E, NLRP5, C1orf232, C17orf114, KAT6A, LANCL3, NAV2, TCAF2, PRAP1, PTH1R, NT5DC4, LRFN5, PLCXD3, B3GALT9,
LAIR1, AGAP2, PCDHB13, MOGAT3, IMPG1, TKTL1, NHEJ1, NOTUM, GOLGA8T, CARD18, KCNH3, OLIG3, HTR3C, MOCS3, HTD2, ACTL10, KCNA2, TAF7L
